# GSE171837 0 V 2 BORTEZOMIB MOUSE

Organism: Mus musculus
Source: Enrichr library RummaGEO DrugPerturbations 2025
Set type: genes differentially expressed after treatment with a drug or compound
Resource: https://rummageo.com/

Up-regulated or higher (787):
Aasdhppt, Abcb1b, Abracl, Abraxas1, Acot13, Acp1, Acsl5, Actr6, Acyp1, Adamts13, Adgrl2, Ak6, Akr1e1, Aldh9a1, Alg5, Alg6, Anapc16, Ankrd49, Ankrd55, Ano5, Apip, Apoo, Arl1, Arl5c, Arln,
Armc1, Arpc5, Arpc5l, Arsk, Asah1, Atg4a, Atg5, Atm, Atp5f1c, Atp5if1, Atp5mj, Atp5mk, Atp5pb, Atp5pd, Rad54l, Bambi, Bank1, Bbip1, Bbs7, Bcap29, Bcas2, Bet1, Bhlhe41, Birc5, Bloc1s2,
Bloc1s5, Bola3, Brdt, Brix1, Brk1, Btf3, Btf3l4, Bud31, Bzw2, C1d, Cacybp, Calhm6, Calm2, Capsl, Cbx1, Cbx5, Ccdc127, Ccdc148, Ccdc163, Ccdc66, Ccdc90b, Ccnb1, Ccnb2, Ccng1, Ccnh,
Cct4, Cct6a, Cd200r1, Cd226, Cd302, Cd47, Cd48, Cd52, Cd55, Cd7, Cdc16, Cdc23, Cdc6, Cdk1, Cdk4, Cdk7, Cdkn1b, Cdkn2c, Cdkn3, Cebpzos, Cenph, Cenpi, Cenpq, Cep20, Cep44,
Cep57, Cep68, Cep78, Cep97, Cetn2, Cetn3, Cfap69, Chac2, Chchd1, Ciao2a, Ciao2b, Cinp, Ckap2, Cks2, Clec12a, Clec7a, Cln5, Clns1a, Cmc4, Cnbp, Cnih1, Cnih4, Coa4, Coa6, Coa8,
Commd2, Commd3, Commd6, Commd8, Comt, Cops3, Cops4, Coq3, Cox16, Cox17, Cox4i2, Cox7b, Cox7c, Coxfa4, Cr1l, Crls1, Crot, Cryzl1, Csf2, Cth, Cul2, Cyb561a3, Cyp20a1, Cyp27a1, Cyp51,
Dars1, Dbt, Dcaf17, Dctpp1, Ddost, Ddx50, Dennd2d, Dera, Dffb, Dhdh, Dhfr, Dimt1, Dkc1, Dmac1, Dnaaf10, Dnajc15, Dnajc19, Dnajc24, Dnajc3, Dnajc8, Dnajc9, Dnph1, Dph5, Dpt, Dpy19l1,
Dpy30, Drc8, Dtwd1, Dtymk, Dus4l, Dusp19, Dusp22, Dut, Dynlt3, Eapp, Ebag9, Echdc1, Ect2, Ect2l, Eef1e1, Efcab12, Eif1ax, Eif2a, Eif2b3, Eif2s1, Eif2s2, Eif3e, Eif3m, Eif4e2, Eloc,
Emc3, Emc4, Emc6, Emg1, Enpp2, Eny2, Erg28, Eri2, Erp29, Evi2a, Exo1, Exoc6b, Exosc1, Exosc8, Fam174a, Fam185a, Fancb, Fancd2, Fancl, Faxc, Fbxo5, Fcf1, Ferry3, Fgfr1op2, Fhit,
Filip1, Fkbp11, Fkbp3, Fktn, Fsaf1, Fundc1, Fundc2, Fuom, Fut8, Fyn, Gabra4, Gdf11, Gemin2, Gimap4, Gins1, Gins4, Glrx3, Cycs, Gmcl1, Gmnn, Gnpat, Gnpnat1, Gpm6a, Gpn3, Gpr155,
Gstcd, Gtf2f2, Gtf3a, H2az1, H3-3A, Hapln1, Hat1, Haus1, Haus2, Hax1, Hcrtr2, Hddc2, Hepacam2, Hesx1, Hint1, Hint3, HLA-DOB, Hmgb2, Hmgb3, Hmgn2, Hnrnpc, Hoxc4, Hprt1, Hscb, Hsd17b10,
Hspa14, Hspe1, Htra2, Hyls1, Idh3a, Idi1, Ier3ip1, Ifrd1, Ift20, Ift38, Igf1, Ilf2, Immp1l, Impa2, Inpp4b, Ipp, Iqcm, Irak1bp1, Isca2, Itfg1, Itgb1bp1, Itgb3bp, Jagn1, Jchain, Kcne3,
Kcnj15, KIAA1217, Kif11, Kif15, Kif18a, Klhdc2, Klhl32, Knstrn, Krt222, L2hgdh, Lage3, Lamtor3, Lamtor5, Lbhd1, Lbr, Lias, Lipt2, Lman1, Lnp1, Lrguk, Lrp2bp, Lrrc57, Lsm1, Lsm2, Lsm3,
Lsm5, Lsm6, Lsm8, Ltap1, Luzp2, Lypla1, Lyrm2, Lyrm4, Lyrm7, Lyrm9, Lzic, Mad2l1, Magohb, Magt1, Mak16, Manf, Mapda, Mcfd2, Mcoln2, Med21, Med30, Med31, Med6, Med8, Mesd,
Mettl23, METTL2A, Mettl5, Mettl8, Mff, Micos10, Mis18a, Mix23, Mkks, Mlh1, Mmp12, Mnat1, Mospd1, Mphosph10, Mphosph6, Mplkip, Mrpl12, Mrpl13, Mrpl15, Mrpl16, Mrpl18, Mrpl19, Mrpl20, Mrpl21, Mrpl22,
Mrpl3, Mrpl32, Mrpl33, Mrpl41, Mrpl42, Mrpl46, Mrpl48, Mrpl49, Mrpl50, Mrpl53, Mrpl57, Mrps17, Mrps22, Mrps23, Mrps33, Mrps35, Mrps9, Mrrf, Mrto4, Msh3, Msl3, Mtch2, Mtdh, Mtfp1, Mtfr1,
Mtmr2, Mtnr1a, Mtrfr, Mycbp, Mzt1, Naa20, Naaa, Naca, Nampt, Nanos1, Nanp, Nasp, Ncald, Ncbp2, Nck1, Ndc80, Ndufaf2, Ndufaf4, Ndufaf5, Ndufaf6, Ndufb4, Ndufb6, Ndufb9, Ndufc2, Ndufs4,
Ndufs6, Ndufv2, Neil1, Nek7, Ngrn, Nip7, Nit2, Nop10, Nop16, Nop56, Nox1, Npm1, Npm3, Npvf, Nqo2, Nr1d2, Nsmce2, Nsmce4a, Nt5c, Nt5c3b, Ntng1, Nudcd2, Nudt19, Nudt5, Nuf2,
Nufip1, Nup35, Nup37, Nup43, Nup85, Nusap1, Nxt1, Oard1, Ociad1, Oip5, Oosp1, Orc2, Orc5, Orc6, Ormdl1, Ostn, Otulinl, Oxnad1, P4hb, Pafah1b3, Paip2, Pals2, Parn, Parp2, Parpbp,
Pbk, Pclaf, Pcmt1, Pcna, Pcnp, Pcp4l1, Pdcd1lg2, Pdcd2, Pde6d, Pdf, Pdia3, Pdia5, Pdia6, Pex3, Pfdn4, Pfdn5, Pgam2, Pigf, Phb1, Phf10, Phf19, Phtf2, Pigbos1, Pigc, Pigh,
Pigp, Pigx, Pim2, Pla2g4a, Plekhf1, Pmpcb, Pno1, Pnrc2, Pole2, Polr1d, Polr1e, Polr2d, Polr2k, Polr3gl, Polr3k, Pon2, Pon3, Pphln1, Ppia, Ppib, Ppid, Ppih, Ppil1, Ppil3, Ppm1e,
Ppp1ca, Ppp2r2d, Ppp3cc, Prim1, Prim2, Prkag1, Prkag2, Prmt7, Prps1, Prr15, Psat1, Psma4, Psmc3ip, Psmd10, Psmd14, Psmg2, Psmg4, Pspc1, Ptcd3, Ptgr2, Ptpmt1, Ptpn2, Ptrh2, Pts, Pus10,
Pus7l, Pyurf, Rab9, Racgap1, Rad1, Rad18, Rad51ap1, Rad54b, Ranbp1, Rars2, Rasgrp3, Rbbp4, Rbl1, Rbm3, Rbm7, Rcl1, Rdh14, Rdm1, Retsat, Rexo2, Rfc3, Rfc4, Rfc5, Rgcc, Rgs10,
Rhobtb3, Rida, Rmdn1, Rnaseh2b, Rnf7, Rnft1, Rpa3, Rpain, Rpf1, Rpf2, Rpl17, Rpl35, Rpl35a, Rpl5, Rpl7l1, Rpl9, Rpp14, Rpp38, Rprd1a, Rps15a, Rps24, Rps25, Rps27l, Rrm2, Rsl1d1,
Rsl24d1, Rtraf, Rwdd1, Rwdd2a, Rwdd4a, Sap30bp, Sar1b, Sarnp, Sc5d, Sdhaf2, Sdhaf3, Sdhd, Sec11a, Sec22a, Sec61b, Selenof, Selenop, Selenos, Selenot, Senp1, Serinc5, Serp1, Sf3b6, Sfxn1, Sgip1,
Sgo1, Sh2d1a, Shcbp1, Sinhcaf, Ska1, Ska2, Skap2, Skic8, Skp1, Skp2, Slc12a2, Slc25a14, Slc25a23, Slc30a6, Slc35a3, Slc35b2, Slc39a12, Slc44a1, Slc9b1, SLX1A, Smim11, Smim15, Smim26, Smim8, Smoc1,
Sms, Snapc5, Snrnp27, Snrpb2, Snrpc, Snrpd1, Snrpd3, Snrpe, Snu13, Snx2, Spata6, Spc24, Spc25, Spcs1, Spcs2, Sptssa, Srfbp1, Srp19, Srsf3, Srsf7, Ssbp1, Sspn, Ssr3, Ssu72, St6gal1,
Stc2, Strbp, Sumo1, Supt4a, Suv39h2, Swi5, Syce2, Taf1b, Tasp1, Tbp, Tcea1, Tceal9, Tefm, Tesk2, Tfam, Tfb1m, Tg, Tgds, Thnsl1, Thoc7, Thumpd3, Thyn1, Timcc, Timm10, Timm17a,
Timm21, Timm8a1, Timm8b, Timm9, Tinf2, Tipin, Tma7, Tmco1, Tmed2, Tmem106b, Tmem126a, Tmem126b, Tmem18, Tmem184c, Tmem242, Tmem243, Tmem33, Tmem50a, Tmem60, Tmem69, Tmem70, Tmem97, Tmsb4x, Tmtc4, Tomm20,
Tomm22, Tomm5, Tra2a, Tram1, Trip13, Trmt10b, Trmt2b, Trmt5, Trmt6, Trub1, Tsc22d1, Tsen15, Tspan31, Ttc13, Ttc32, Tube1, Tvp23b, Txndc16, Tyms, Tyw5, Uba2, Ube2b, Ube2t, Ube2v2, Ublcp1,
Ubxn2b, Ufc1, Umad1, Uqcc6, Uqcr10, Uqcrc2, Uqcrh, Uros, Utp11, Uxs1, Vav3, Vbp1, Vcf2, Vhl, Vma21, Vps29, Vrk2, Washc3, Wdr12, Wdr38, Wfdc9, Wtap, Xrcc2, Xtbd1, YAE1,
Yaf2, Yars2, Yeats4, Zc2hc1a, Zcrb1, Zcwpw1, Zdhhc14, Zdhhc6, Zfand1, Zfp207, Zfp639, Znhit3

Down-regulated or lower (645):
A4galt, Aak1, Abcc3, Abcd1, Abhd4, Acadvl, Ace, Acer2, Acox1, Acp5, Acvrl1, Adam12, Adam15, Adam19, Adam23, Adam8, Adamts4, Adamts1, Adamts9, Adamtsl4, Adar, Adcy4, Adcy9, Adgra2, Adgre5,
Adrm1, Aebp1, Afap1l1, Afp, Aftph, Agrn, Akap13, Akt3, Als2, Amfr, Ampd3, Angpt2, Angptl4, Ankrd1, Ankrd28, Ap3d1, Apbb2, Aplp1, Apobr, Apod, Aqp1, Arhgap22, Arhgap23, Arhgap27, Arhgap29,
Arhgap31, Arhgef17, Arl8a, Armh3, Arrb1, Aspscr1, Atosb, Atp6v0a2, Atp6v1h, Atxn1, Atxn7l1, AU040320, Bag3, Bche, Bgn, Bltp3b, Blvrb, Bmp1, Bmpr2, Bst2, Btd, C1qtnf6, Cald1, Calr, Capn2,
Capn7, Capns1, Cbl, Cblb, Ccbe1, Ccdc13, Ccl2, Ccn1, Ccr7, Ccser2, Cd151, Cd276, Cd34, Cd79b, Cd93, Cdc42bpa, Cdc42bpb, Cdh15, Cdh5, Cdk5r1, Cdr2, Cdr2l, Cemip, Cfap144, Cftr,
Cgnl1, Chpf2, Chst11, Chst13, Chst15, Cldn2, Cldn5, Clec14a, Clip2, Clip3, Cltb, Cmpk2, Cnksr1, Col12a1, Col15a1, Col1a2, Col4a1, Col4a2, Col5a1, Col5a2, Col5a3, Col6a3, Cpeb2, Cpt1a, Cpxm1,
Crat, Crebbp, Crybg3, Csf1, Csgalnact1, Csrnp1, Ctsd, Ctsg, Cttn, Cttnbp2nl, Cyth3, Daxx, Dbn1, Dcbld2, Dclk1, Ddah1, Dedd2, Dennd1a, Dennd4c, Dgkh, Dhx58, Diaph1, Dkk3, Dlc1, Dmpk,
Dnaaf9, Dnah6, Dnajb2, Dnase1l3, Dnm1, Dnm2, Dpysl3, Dsc2, Dstyk, Dtx4, Dusp1, Dusp2, Dusp4, Dync1h1, Dyrk1b, Dysf, E2f6, Eaf1, Edn1, Efemp2, Ehbp1l1, Ehhadh, Lbp, Eif2ak2, Ell, Eloa,
Emc1, Emcn, Emilin1, Enc1, Eng, Ep400, Epb41l1, Epb41l4b, Epg5, Eppk1, Erg, Errfi1, Esam, Esd, Esyt1, Esyt3, Etv3, Evc2, Farp1, Fblim1, Fbln2, Fbn1, Fbrs, Fbxo2, Fermt2,
Fermt3, Fgfr1, Flna, Flnc, Flt4, Flywch1, Fmn1, Fmnl2, Fmo2, Fn1, Fnip2, Fosb, Fosl1, Frmd4a, Fscn1, Fstl1, FTL, Furin, Fxyd1, Gab2, Gas2l1, Gata2, Gbf1, Gch1, Gcnt1,
Gfpt2, Ghdc, Gja5, Gjd3, Glis2, Glis3, Gna11, Gna13, Gns, Gpnmb, Gpr137b, Gpr176, Gpr31, Gpr33, Gprc5a, Gramd4, Grem2, Gtf2ird1, Gsr, Gzmb, GZMH, Has1, Havcr2, Hectd1, Herc2,
Herc6, Hgs, Hhipl1, Hivep1, Hmga2, Hrh4, Hspa12b, Hspb8, Hspg2, Huwe1, Icos, Ier3, Ifi35, Ifih1, Ifit2, Ift122, Igf2, Igfbp7, Il12rb2, Il18bp, Il1r1, Il1rl1, Il2ra, Il6ra, Il7r,
Inf2, Inha, Inhba, Inhbb, Insr, Ints1, Irf5, Irf7, Irgq, Isg15, Isg20, Isl2, Ist1, Itga5, Itga7, Itgav, Itgax, Itgb3, Itm2c, Itpr3, Itpripl2, Jam2, Jcad, Junb, Jund,
Kcnab2, Kdm2a, Kdr, Keap1, Kif13b, Kif1a, Kif1b, Kit, Klf15, Klf9, Klhl30, Kmt2c, Krt7, Krt8, Lama4, Lamb1, Large1, Lcn2, Ldb1, Lgals3bp, Lgals9, Limk1, Lims2, Lnx1, Loxl1,
Loxl3, Lpp, Lrp1, Lrrc49, Lrrk2, Ltbp3, Lyst, Macf1, Maff, Mafg, Mafk, Map1a, Map1b, Map2k3, Mapk6, Mapk9, Mapre3, Mast4, Mboat7, Mcam, Med13l, Med15, Mef2d, Megf8, Mest,
Mettl6, Mgat5, Mgrn1, Mical1, Micall1, Midn, Mmp13, Mmp19, Mmrn2, Mocos, Mov10, Mpdz, Pfn2, Ms4a14, Ms4a4a, Mt3, Psap, Mtcl2, Mtnr1b, Muc3a, Musk, Mvp, Mx1, Mycbp2, Myh9,
Myl6b, Myo1c, Myog, N4bp1, Naa25, Ncor2, Ndp, Ndrg4, Nfic, Nfkbia, Nhsl2, Nid1, Nid2, Nin, Nisch, Nkx6-3, Nlrx1, Nmt1, Nos3, Notch1, Npepps, Npr1, Ntn1, Numbl, Nutm1,
Nxpe4, Oas3, Ogfr, Orai2, Osbpl10, Osmr, Otof, P2ry2, Pafah2, Pakap, Parp10, Parp11, Parp12, Parp14, Parva, Parvb, Parvg, Pcdhga11, Pcgf5, Pde4b, Pde8a, Pdgfra, Pdk4, Pdlim7, Peak1,
Pfkfb3, Pgd, Pi4k2a, Pik3ip1, Pik3r5, Pkp2, Pla2g7, Plaur, Plbd2, Pld2, Plec, Plekhn1, Plk3, Plod1, Plpp1, Plpp3, Plvap, Plxna2, Plxna4, Plxnd1, Pnpla2, Podxl, Postn, Pou6f2, Ppp1r16a,
Ppp1r18, Prf1, Prkcd, Procr, Prrt4, Prrx1, Psmb2, Psmb3, Psmc4, Psmd1, Psmd2, Psmd3, Psmd4, Ptpn23, Ptprb, Ptprn, Pxdn, Pxn, Tns1, Rai14, Ranbp10, Rapgef2, Rasa4, Rassf8, Rell1,
Rere, Rftn1, Rhbdf2, Rhoc, Rhoj, Rigi, Ripk3, Zfp36, Rnf19b, Rnf213, Robo4, Rps27a, Rsad2, Rtp4, Rusc2, S1pr1, Sall2, Samd14, Samd4b, Samhd1, Sbno2, Scarb1, Scml2, Sec16a, Sell,
Sema3g, Sema4d, Sema7a, Serpine1, Serpinh1, Sertad2, Sestd1, Sgk1, Spp1, Sh3bp2, Sh3pxd2b, Sh3tc1, Shc2, Shisa5, Shroom3, Shroom4, Slc11a1, Slc12a1, Slc12a4, Slc12a7, Slc23a2, Slc27a1, Slc30a4, Slc37a1, Slc38a12,
Slc39a4, Slc43a1, Slc44a4, Slc45a3, Slc67a1, Slc6a4, Slc8b1, SLCO1B3, Sncaip, Snx15, Socs1, Sod1, Xdh, Sparc, Spata13, Spsb1, Spta1, Sptan1, Sptb, Sptbn1, Sqstm1, Srcap, Srxn1, Stat2, Steap2,
Stmn4, Styxl2, Supt6, Syde1, Synpo, Syt11, Syt4, Tap2, Tapbp, Tbc1d1, Tbc1d20, Tbc1d2b, Tbkbp1, Me1, Tcn2, Tcp11l1, Tdrd7, Tead1, Tek, Tfpi2, Tgfbr2, Tgm2, Thbs1, Thbs2, Tie1,
Tinagl1, Tll1, Tlr3, Tlr7, Tm4sf1, Tmem102, Tmem106a, Tmem184b, Tmem265, Tmem59l, Tmem88, Tnc, Tnfaip3, Tnfrsf10b, Tnfrsf11a, Tnfrsf1b, Tnrc18, Trafd1, Trappc9, Treml2, Trex1, Trim21, Trim41, Trim44, Trim63,
Trio, Trp53i11, Tspan17, Ttc9, Ttll9, Tubb2a, Tubb4a, Tubb6, Twsg1, Uaca, Ube2l6, Ube2o, Ube4b, Ubr4, Uchl1, Ulk1, Usp18, Usp20, Utrn, Vash1, Vcan, Vcp, Vps13d, Vwa1, Vwf,
Wbp1l, Wdfy3, Wipf1, Wwtr1, Xaf1, Xirp1, Xirp2, Zbtb16, Zbtb32, Zdhhc18, Zfand2a, Zfp366, Zfp462, Zfp691, Zfta, ZNF205, Znfx1, Zswim4, Zyx

Study: GSE171837
